A549 SRT1720 HCL 10NM 24H
Homo sapiens, Enrichr library Sciplex Drug Perturbation Signatures 2025

Set type: genes differentially expressed after treatment with a drug or compound
Resource: https://jaspar.elixir.no/

Up-regulated or higher (500):
PDCD6IP TNPO1 ZBTB20 PKN1 SLC38A10 SFMBT2 FAM107B ADD1 MTA3 PRC1 MTDH PARD3 ACTN4 H2AZ2 SEC24B RAB10 LTBP4 SEPHS1 TRIM27 EEA1 CCDC88A GNB1 LSM12 SELENBP1 GSE1
BCAS3 NOP2 NOP14 ELF2 RASAL2 PPP4R3B SMARCA2 VPS4B EIF4G3 SPTLC2 SH3D19 RNF217 NAA25 HECW2 SRRM2 ZNF346 MAGED1 CREB1 RAI1 NKAP LRBA CUL3 CTNNA1 HNRNPUL1 ANXA1
ZNF260 CD81 IFFO2 TPR GIGYF2 SCAI SCARA3 RPL32 COX6B1 ATP9A RPL37A ANXA8L1 ATP2B1 ITGB1 HECTD1 PAIP1 TET2 RBBP6 MYEOV IARS1 RHOBTB3 FBXL5 PRDX1 SPIDR KIAA1958
LURAP1L ATAD5 BUB1B GCLC RPS6KA3 ZFR N4BP1 BABAM2 STT3B BRD3 ASCC2 MYO5C ALDH3A1 CYBA PRIM2 GAPDH SEC23A SUMF2 PLCE1 BAZ2B EGFR HSP90AA1 TET3 NRP1 WWC2
TCAF1 HNRNPD TMEM120B GANAB GATD1 KMT2C AP1S3 DDX27 MAP3K2 KIF5B LIMS1 TIAM2 AGO3 MELK CAVIN1 FGF13 S100A6 PRDX4 GPKOW ZNF217 SUPT16H COPE NSD1 FAN1 USP9X
POFUT3 KANK1 ELP4 VAV2 BRIP1 SPTBN1 HPCAL1 TUFM MIER1 FEZ2 AHNAK CLTC GART RYBP PMEPA1 DDX46 RBM19 AP2M1 REEP5 NUP153 CUEDC1 MAP4K4 MANBA S100A10 SMYD3
DSTN ACACA UGDH MLLT3 SMC3 RPS3 NLK TBC1D4 TM9SF2 BRCA1 ZRANB3 NPLOC4 KRT8 SEPTIN10 RBM25 HILPDA HIPK3 CAMSAP2 GPC6 RNF111 SLC7A11 TBC1D22A PIAS2 CCT6A ZC3HAV1
MGST1 TRIT1 EEF2 KIF14 VAPA ANKRD18A MKI67 BAZ1B CELSR1 PCNT MCM10 ATP13A3 HSPH1 MTPN TNFSF15 TUBA1B LASP1 KLHL27 RHPN2 CCDC6 PSD3 MECP2 HDAC4 AKR1B10 PHGDH
PPTC7 FADS2 NETO2 TRAP1 CALM1 MARCHF7 MOB1B WWOX SLC1A5 WDR72 MCM4 AUH ZDHHC5 CDK5RAP2 PCGF2 SURF4 ADAM10 GLYR1 LPP RACK1 KCTD20 SUCLA2 CMC2 ADCY1 UBE2N
USP37 ATAD2 NRG2 GTF3C2 DIAPH1 LARP4B ARHGAP42 DOCK10 TAF3 TRAK1 AK1 FNBP1L LGALS3BP RAI14 CLASP2 RNF38 WWC1 GTF2E2 XPO6 ATP6V0D1 LTBR LGR4 HSPD1 CTDNEP1 BTBD7
SLC30A9 DNASE2 KIF23 DIAPH3 FTH1 SYNE2 RNASEK LDB2 SNX24 UBE2E1 PLEKHM2 TACC1 ATP5F1A SLC38A6 FOXRED2 SERBP1 HEATR5B NUCKS1 WDR35 CNKSR3 PHF14 RB1 STRBP SLC30A6 PRPF40A
MAFG GNAQ STAU2 GPX2 COL5A2 EIF4G1 EXOC6 RRP12 ECT2 ZKSCAN1 UBE2Z MRPL33 ENAH PLOD2 MPG CD2AP HNRNPU SCO1 SLC5A11 HNRNPR PPM1B MEGF9 TACC2 PTGES3 TTLL10
SLCO3A1 CUL5 CHMP2B LRRC28 FLNB NUP88 LARP4 PLEKHA7 SPATS2L USP47 SUPT5H SLC2A6 CDIPT ZMYND8 TCERG1 ASPM AHNAK2 QKI NR2F2 CEP89 PTBP2 GRIN2B ASPH WDR62 MINK1
PHIP PIAS1 EPDR1 HRNR RTF1 RAD54B NFAT5 KRTAP11-1 HUWE1 BLTP1 OSBP CD44 ARL4C PLEC STAG2 RBM41 PYGB ADCY9 PRKDC GKAP1 PRKACB TGOLN2 PPID SRGAP1 HADH
PRKCSH RNF130 ZNFX1 SPPL2A TSR1 ANKRD28 ABCC1 FDFT1 LACTB2 ABI2 SSH2 LRIF1 CPLX2 KATNIP SEC14L1 TTC7B QPCTL CHEK1 USP22 TIAL1 CAPN2 SRPK2 PRR11 LRPAP1 THADA
LUC7L3 POLA2 C5 KIAA0586 TBC1D5 RBBP8 IFT88 BPTF SUGP2 RECQL CCDC47 NEK8 RSPO3 VPS13B KDELR1 HSPA4 FANCI KRT18 SGCE PROC AKR1C2 ORMDL2 PNN PLEKHA6 FBXW7
CHD1 ESF1 GULP1 ATP6V0A2 PTPN6 CS SMAD3 SRGAP2 SPAG1 SETBP1 TIMM50 GATA3 LRP6 CMIP PLCH1 KIF13A ZNRF1 PALS1 VMP1 BFAR ABTB3 POLR1A PACS1 ARHGAP18 RNF43
SPC25 MRTFA TMEM260 BLVRB RPH3AL TBC1D14 DYNC2I2 CD151 ITM2B STAU1 FTL RTN3 NCOR2 RPS6 ACVR1 CD58 CHCHD3 MAST2 CEACAM6 RARS1 EIF3H SPPL3 KIF3A ERC2 POLK
CBR1 PFN1 SHKBP1 XPR1 PSMC4 OXNAD1 YWHAE RPSA UBC ATP8B1 UTRN TMEM230 DHX34 ATRX MCM7 ZNF678 ZFP36L1 CENPF INVS SEMA3C HPGD FZR1 NFIB OST4 RAD18
GTPBP4 AIFM1 NR3C1 PRDX5 PACSIN2 MPP3 GNAS GFOD2 AVEN USP8 SCGB2B2 TAF15 ATP1B1 PDIA6 RPL31 TFDP2 MALT1 TSC1 ZBTB38 GDI2 NHSL1 MAGI3 NRCAM SKIC3 ZNF367

Down-regulated or lower (500):
MYH9 ASCC3 SERF2 FNDC3B DLGAP3 NRBP1 JMJD1C SPIRE1 USP25 ITSN1 MYLK HIBADH ATRN GATAD2B AGPAT5 SNRNP70 PALLD WAC COX8A SFTPA2 PRPF3 IRS2 HNRNPC THSD7A LEO1
AFDN CHPT1 EPB41L1 ABCC3 SEZ6L2 IMMP2L ZYG11B ABTB2 NRG1 CBFB CAMK1D ARF4 ZSWIM7 ANXA2 APPBP2 UXS1 FBXO42 IQGAP1 BRWD1 PTGR1 VPS54 IPO9 MAP2K1 AP2A1 TFPI
IL6ST SFXN1 ZNRF2 SH3PXD2A TRAF3 SINHCAF CDC42BPB NDUFS1 SAMD4A ARIH1 DNMBP GRAMD1A CAPZA1 FAM193A CTSD NBDY GNPDA1 PLAUR NCKAP1 NUDCD3 ZMAT4 DCDC2 MAP1B ARHGAP21 EML4
PRKAG2 PM20D1 RBM39 FTO NFX1 FAT1 EFTUD2 LPGAT1 TMEM135 PDLIM1 NBEA PRKCE CCNYL1 HSPA5 TGFBI ARHGEF28 TRIO SERPINA2 GARNL3 ANKRD13C SEC22C MYO1D RAPGEF1 SHANK2 AGAP1
MYO9A PSMD11 THSD4 MRRF EPS8 SKIL RPL8 CD55 SOS1 ARPC4-TTLL3 YWHAQ MAPK8 ARMH3 ZCCHC7 PSMA1 RUFY2 SLC39A11 KDM3B BMPR1B CD46 MLH1 COMMD10 TOP1 KDM6A NUMA1
SMG7 MAP2K4 ERC1 POLR2A CST3 GPATCH2L CAPNS1 OSBPL10 NT5C3A FN1 MED15 UBE2D3 ARHGAP26 ZNF33A MEGF8 MBTPS2 TLN2 GSR PA2G4 R3HCC1L CD63 OLA1 COP1 PER2 TNFRSF1A
KIDINS220 STAT3 ANKFY1 RPS11 TMOD3 HNRNPL ZNF609 DCP1A SHLD1 RRP1B RABGAP1L TRPC1 GLG1 CHD9 LOC112694756 TRAPPC9 VSIG10 KANSL3 FGD6 SLC30A5 MAML3 MZT2A MYO6 SLC4A4 URI1
UBE4B IGBP1 UBA2 TP53I3 RPL18 ANXA4 STX5 MSN FGFR1 RERE PHF21A ST6GAL2 SLIRP MUC5B KRT81 HGD RBPMS ADCY8 ZCCHC8 PIBF1 MED13 HGSNAT RPL37 MAPK6 FKBP1A
DAPK1 ALDH2 FOXK1 INPP4B MAP7 TOX4 ZNF292 TNPO3 ANAPC5 DENND4C CP RPS9 MBD4 MINDY2 DENND1A SPRED2 RAD51B PPIL2 MYO1E PTK2 VPS8 LARGE1 TLN1 PPP6R1 ERBIN
ATM LANCL2 EZR DNM1 DGKD CA12 TTC28 SLK TOGARAM1 RBL1 YAP1 CALR PPP1R21 YWHAZ SLC2A3 SMURF2 MICAL3 ACBD3 RAB1A SLC4A2 CNTN1 KLHDC4 DENND5B EHBP1 NIN
PHLPP2 HMGCS1 HSPA9 SEC24D MAP3K20 RIN2 SBF2 RRBP1 GOLPH3L LONP2 IGFBP3 ABCG2 ITFG2 CCDC91 ITM2C SIK3 CRTC3 SNX14 CASC3 AKAP10 LAMA5 ZNF277 MUC5AC BTAF1 SHCBP1
DLGAP4 ATOSA CDC42BPA NUBP2 KIF1B FAM222B RASSF3 SERPINB1 EXOC6B KLF13 GRB14 CUX1 ENOSF1 NCOR1 PITRM1 NFATC2IP RORA PDLIM5 ARPC2 SMARCC1 DENND11 RHBDF2 CNNM2 KRT7 SLC38A1
AAK1 SLC12A2 JPT1 MKLN1 AKAP12 TPT1 PTPRM ARHGAP24 PTPRA RNF145 IGSF1 SYAP1 KMT5B SUPT6H BMPR2 TESC PPP4R3A BRD10 WDFY1 GLS2 ANKRD44 NINL TRIM13 HADHA WDR44
RCOR1 IRF3 TOM1L2 USP9Y RBMS1 RNF149 RARRES1 TPM4 ABLIM1 LARS2 PATJ TP53 ALDH1A1 AXL CDC27 RPLP1 ARHGEF9 MTUS1 ATXN7 RHOQ TCF25 UNK AKT3 TASP1 EPHX1
PABPC1 ZNRF3 SLC25A2 GALNT10 TMCC1 NPM1 SEPTIN6 SMAD2 TJP1 LRRFIP2 OPHN1 NQO1 PTBP3 GMDS GOLM2 YWHAG ZNF780B GRAMD1B ATP2A2 DNAAF9 ZNF766 SMARCA1 ANK3 FOXK2 PTMA
SRFBP1 PDE4B ZHX2 MED13L NUBPL FOXP1 MLLT10 PIR MORF4L1 RPTOR R3HDM1 MSH2 BAIAP2L2 TAGLN2 LRCH3 PTGS2 FBXL20 TBC1D8 SETD1B TGFBR2 GPRC5A MEF2A MMAB GRN CCND1
GPCPD1 LRRK2 MARK3 EFNA5 AP1G1 RALGAPA2 APTX TSKU ASAP1 NSD3 ASH1L GPATCH8 ATP11A XRN1 CLIP1 ESYT2 RHOBTB1 SLC23A1 UQCRC1 FSD1L DHX57 CLPX USP34 R3HDM2 RNF115
CNTNAP3 GNB5 P4HB COX5A USP36 FHIT FGA GCLM GPR107 DOCK5 SLF2 IER3 RNF138 COPB1 ATE1 MYO10 DNMT3A PDE4D PGK1 PPP1R12B SQSTM1 PLAA VPS13C CPSF6 USO1
UBE2G1 SND1 PDE7B VPS35L SCD DYM BRWD3 NOL10 UBAP1 EDARADD TNFRSF10D PSPH LRMDA SLC3A2 PLD3 STYXL1 IMMT MDM2 CNTNAP3B NR4A1 ACTG1 DKK1 RBFOX2 WTAP IGFBP4
TUBGCP3 KYNU CACNA1D SLC39A14 CREBBP NOSTRIN FAM168B REPS1 ZNF644 CLASP1 KLHL23 NUDT19 NPAS2 FIGN SYNRG RBM47 ANKRD11 KDM5A LMCD1 GPRIN3 FAM177A1 PREPL EIF4G2 HDAC8 UBAP2
